AA-22-UI44_0.1uM
Homo sapiens, Harmonizome dataset NIBR DRUG-seq U2OS MoA Box Gene Expression Profiles

Dose=0.1uM, (E)-N-Hydroxy-3-(4-{[2-(1H-indol-3-yl)-ethylamino]-methyl}-phenyl)-acrylamide, HDAC inhibitor targeting HDAC9, HDAC6, HDAC5, HDAC7, HDAC8, HDAC11, HDAC10 (Novartis, 9880847)

Link: https://pubchem.ncbi.nlm.nih.gov/compound/9880847
Set type: drug perturbation
Association: gene-drug perturbation associations by differential expression of gene following drug perturbation
Measurement: gene expression by RNA-seq

Increased expression (1090):
CYP4F2, MT1E, TIMP1, MT2A, CLU, MT1X, CYP4F3, IRGM, GAST, TMPRSS9, STMN4, POLR2L, ATP6V0B, CSF3, ISG15, SLC25A21, RPL28, LOC112694756, RPS5, COX6A1, SQSTM1, FAM89B, JPT1, RPS18, SDC4,
MMP10, TMEM205, RPL18, DHRS2, HBA2, GSTP1, RPL38, BLVRB, RPL36, ZNRD2, ATP1B2, PIKFYVE, PHLDA2, FTCD, CCDC85B, VGF, TNFSF9, RPL3L, UBA52, CCN2, EEF1D, C11orf86, GPX4, AVPI1, NAA38,
UPP1, NOSIP, FSCN1, RHOF, GRN, MICA, UBB, CTSB, ASMTL, OAZ1, PCSK1N, SERPINE1, HPCAL1, CPA4, CHRNB2, SHD, FLNC, ELOB, HSPA1A, RPS10, ATOX1, PLK3, EHD1, ADRM1, EGFL7,
SYNGR2, CDC20, CIB1, TRIM15, DNAJB1, RPL18A, SNX8, IFI30, KRT17, BOLA2B, DNAH3, CIAO2B, ZNHIT1, GNB1L, MAP2K3, DNAI1, PRPH2, ANTKMT, LMNA, RPLP2, MSRB1, UBL7, PLCD1, ACOT7, PNPLA2,
ARID5A, RPL19, GOLGA7B, ATP5F1D, CALY, RPS15, CCND3, IFT22, IER3, HMGA1, ATG101, CHGA, SLC18A3, DYNLL2, ELOF1, UBL5, BCAS4, PUSL1, SEC14L5, PRR20G, CITED2, DCXR, GAPDH, CDPF1, RRAS,
IER2, TIMP2, GPAA1, AAMDC, BCL2L12, THEM6, SNRPD2, MAPK8IP2, MT1F, HBA1, AREG, COX5B, RPL37, CKB, SRXN1, SELENOM, RNF181, CCL20, TCN2, KLC3, EZR, HLA-DMB, RHBDD2, TTC9B, NGFR,
POLR3H, ROGDI, RNASEH2A, PRDX5, CSRP1, CHST8, SERTAD1, BOP1, RPL35, TUBB4B, PLEC, MRPL13, EIF3C, NFKBIE, TUBB2A, RHOB, A1BG, CALN1, LRWD1, COPE, CXCL8, PIM3, CLEC11A, ARL4D, CBR1,
SREBF1, CCS, YIF1A, MT1H, RPS2, SYP, SSR4, PHOSPHO1, DUSP12, S100A6, FXYD1, VAT1, S100A9, STX10, MDH2, RPS21, POLR2F, SYN1, ETHE1, APLP2, MYL12B, ATP5MC3, RPS27, CRYM, CHPF,
PTPN1, RPL26, OXLD1, SYT5, TXNDC17, MAP1LC3B2, SCRT1, UNCX, TAF10, IL3RA, PI3, NAA10, NANS, GCAT, RNF138, MT1G, EPHB3, SUPT5H, MTSS1, EHBP1L1, SOD2, CGREF1, DRAP1, TINAGL1, FBXL15,
KCNQ2, HDAC5, ETFB, GABRD, ARC, ARRDC4, MLF2, SLC25A39, TMEM256, LCMT1, SLC66A2, GM2A, EGR2, CDC37, MRPL55, NDUFV1, RALY, CPLX1, RPL7A, RPUSD1, NDUFA3, TMEM141, SMIM29, MAFK, TUSC2,
SLC2A3, CARHSP1, RIIAD1, BIRC3, TUFM, FAU, C11orf96, VKORC1, SNCB, METRN, C1QL1, MKNK2, COX6B1, MT3, RPS28, PPP3CA, HLA-A, GSN, TMEM198, REEP6, CYP1A1, CNN1, P4HB, MAPT, MFGE8,
NDUFA8, TALDO1, TJP3, VDAC2, NR4A1, ELOVL1, SFTPA2, LYPD3, SLC39A3, TENT5B, HES7, FOSB, DEF8, KHK, RPL37A, CYSRT1, IL11, RPL41, TEAD4, CARD19, CSRNP1, MYL12A, HES6, JUND, PGP,
ZSWIM5, RNF24, CRISPLD2, RNASET2, TUBB2B, FXYD7, BSG, SF3B5, MIDN, TMEM184B, RHOC, MFSD12, EFNA3, GBP5, TXNIP, UBL4A, SEPTIN12, DAPK3, CRLF1, AURKAIP1, CD82, HAP1, JMJD4, PEX16, MAP3K14,
TSEN54, TUBA4A, DHDH, PCDH1, NDRG1, PPM1J, YKT6, HLA-DMA, COL26A1, MAP1LC3B, ATG4B, HS3ST6, FBL, EDF1, HDAC3, GPRC5A, NDUFB10, PLEKHB2, CHLSN, SLC6A8, HTR3A, APRT, BRAT1, MPV17L2, NCAM1,
GPX3, RIMKLA, UBXN1, ARMC7, ASB6, MAPK8IP1, RPS19, CYSTM1, NIT1, C19orf81, RPL23, NEURL3, CREB3L4, TMBIM6, SMOX, PSMD3, PLAUR, BBC3, DUSP18, OSER1, MAFF, CLTB, TPRN, MRPL41, ACOT2,
PMVK, VAX2, SCYL1, CPLX2, EXT1, APEH, PLA2G15, MFSD2B, GDE1, CSNK2B, TRAPPC3, ABTB1, SLC52A2, ATP6V0D1, POLR2J, EXOSC4, LGALS1, DUSP5, PER1, HMOX2, BAK1, PLIN3, HPCAL4, LAMB3, CDK2AP2,
ZMAT5, ZNF114, SPANXN3, RUNDC3A, NUDT22, UBC, CIAO1, RAB3A, SNX11, NTMT1, ATG2A, SNN, GGA1, SYNJ2, HID1, RNF126, PLAT, RUVBL2, PRDX1, IPO13, TSPYL2, ROPN1L, AAK1, CRTAC1, CAMKV,
EMD, PLEKHF1, TACC1, UBE2S, ASAH1, EIF4EBP2, MARK4, BAIAP2, MED29, NDUFV3, IMPDH2, TMEM145, CHST12, IGSF8, RPS25, ARRB2, UBALD2, GCH1, PRADC1, PSMB3, N4BP3, SLC25A41, INTS11, PSMG3, GALK1,
ZDHHC24, USB1, ADCK5, TPI1, NXF1, PSMB4, SIRT2, SPATA33, C19orf53, BIN3, PTH2, ARHGAP26, GNAI2, PCID2, RPL35A, SYT7, STAT3, ZFP36, ATP5F1B, ZNF669, MCAT, GADD45B, DAGLB, KATNB1, GPS2,
ATF3, GRB2, SPSB2, METTL23, NDUFA11, ACAP1, TRIM36, RNASEK, LPCAT3, PTGES, PAIP2B, EIF4A3, DRC9, UBE2QL1, EPAS1, MRPL40, ANKRD1, JMJD6, CYTH4, INTS1, TRAF1, ETV7, PTMS, HBEGF, LRRC59,
CASZ1, RHOG, FAM43A, SPATC1L, PGF, TNFRSF9, PPP1R35, RGS3, EMC3, ETNK2, ERCC2, KLF2, DUSP2, NMNAT2, BIK, CCDC134, TRAPPC1, MTMR14, DLL3, MOB2, ARG2, ATP6V1F, GNG7, TMEM86A, ZCCHC17,
OSBP2, EIF3L, RELL2, ETV5, ARID3B, TNFRSF12A, FRG2, IL24, GDF11, PCMT1, IL32, TMEM160, ARL14, CD55, TGFB1, MYADM, LGALS3, CXXC1, VIPR1, SLCO4A1, NKD2, OAZ2, UFSP1, PPP1R18, ACYP2,
MEAK7, TSC22D4, FRAT2, TTYH2, GNB2, TOMM20, GDAP1L1, SERTAD2, PLOD1, R3HCC1, ABHD2, RPS9, SEC11C, TXNRD1, PRKD2, SLC25A4, CD70, RPL15, DFFA, PGM2L1, COQ8A, PSME1, FOS, POLR2H, TAC4,
SDHAF1, FGFR1, SNRNP25, ZC3H12A, SAP18, BCL10, SOWAHC, SLC1A4, CLDN4, ABAT, PDRG1, CEP131, PLCXD2, PPP2R5B, PYCR3, EIF2B3, SIRT7, RHPN1, IMPA2, FSTL3, SNAI1, SNAP29, RPL27, TENT5C, NATD1,
GCDH, MAST3, RARA, ZNF593, MRNIP, TMC8, GUK1, MAMSTR, YIF1B, CLBA1, DGAT1, MMP15, C11orf24, EHD4, RPL32, PPP1R3C, ARHGAP9, INPP5K, WRAP53, WBP2, GPAT4, ECHS1, TECR, PIGH, CHCHD6,
STAT1, SLC67A1, COL5A3, MAX, RGS16, LENG1, MPC2, SLC25A45, EPHB6, VWA5A, ASL, FRMD8, CRK, SMAP2, FLYWCH2, HLA-F, CDC42EP2, C19orf73, ARFGAP1, MRPL36, INTS5, HS1BP3, RTN2, SLC17A7, PITRM1,
SNAPC2, INAFM1, RASA4B, CHKA, PYGB, ZNHIT2, INKA1, SLC35E4, CNFN, PPY, LFNG, CAMK2N2, SLC25A19, TRIB1, ERCC1, SERPINB1, MCOLN1, NDUFB6, RAP1GAP, PTRH1, PRMT2IP, MAN1C1, SUN1, CCNYL1, HLA-E,
RRP9, PHKG2, TSPAN9, SLC27A5, CDH15, TPT1, PRR5-ARHGAP8, METRNL, UBOX5, S100A4, ZCCHC14, SPANXB1, BBS12, MLF1, ELF3, SH2D3C, MVB12A, UBE2L6, KREMEN2, ACOT1, CEP19, EDEM2, PINX1, RAET1G, RDH13,
TBCC, ADAMTS17, FOXO1, CYB5R1, RAB24, RNF145, LSR, TPPP, SYVN1, ALAD, STC1, ZNF526, TMEM120B, PMAIP1, TBC1D10A, MRPL4, EXTL3, CBX4, PREB, ISG20L2, SARAF, SLC35F6, NEDD4L, ETFBKMT, SIRT4,
TUBA1A, SAT2, DENND10, TMCC2, SWI5, PLCD3, RPL29, PLXNA3, ABHD10, GNA11, C2orf81, CPTP, RRAGA, SEC61A1, LAMP3, SERINC3, KLHL7, AMDHD2, CPEB4, IL23A, PROX1, NDUFS7, FHOD1, GFOD1, C22orf23,
OPTN, GPC2, HSD17B4, PMM1, HYAL2, TK1, TMEM255B, FLCN, TOM1L2, HIF1AN, ACSL3, POU2F2, RITA1, DDIT3, DACT3, CASTOR2, EDA, ARHGEF18, RACK1, LMCD1, CDK5, ESRRA, MSX2, KRTAP2-3, TRAP1,
TMEM177, FAM50A, DPM1, ATP6V0C, NDUFAF3, CDK5R2, OLIG2, CTSH, MBD1, TMEM179B, MUC5AC, KIAA0513, SNAPC4, APLP1, PHF1, ALDH3A2, AP2S1, IDH3A, BIRC2, PSMB1, OASL, PPP1R1A, TDRKH, CAPN5, UBTD1,
NQO2, RSL24D1, RMC1, SPAG9, FLNB, IGSF9B, TMEM59L, SERTAD3, DCTN3, BCORL1, MAPRE2, ALAS1, LRRC23, SMPD3, EBNA1BP2, COXFA4L3, PHETA1, PELO, OGFR, STMN3, PDE6D, NFKB2, PPM1E, LMTK3, PLEKHO2,
UNC5B, SBSN, SMARCD2, PLD3, NOVA2, SLC11A1, PRKCG, KCNG1, ERRFI1, SYT12, SLC38A1, ERC2, WSCD1, MAPK8IP3, EPOR, SLC19A2, ACAA1, LRRFIP1, PLEKHM1, ALG3, IQCE, DEPP1, PLD6, FTL, PSMB9,
INPP5A, NEURL1, LRRC46, SLC16A3, NDUFB9, SPATA2L, A4GALT, PAG1, JARID2, SBF1, RHOV, HIP1R, BAMBI, CCDC28B, FEM1C, RGS10, FAM229B, PPP6R1, OCEL1, CLTA, ZMIZ2, SLC25A11, ILRUN, HPSE, BBS7,
MICALL2, FZD4, INSIG1, KLHL25, RRAD, NCOA3, ALDOC, KLF16, MAPKBP1, NLRP1, RNASE7, CARMIL2, ZFP90, PDLIM4, CYTH1, PRR5, SEMA6C, ALKBH5, MAP3K3, SLC39A4, RND1, USP20, IRF3, FLYWCH1, RETREG3,
SH3GLB2, ELOA, CCDC69, GIT1, TKT, NSMF, KCTD11, AGPAT1, HEXIM1, SLC30A3, VASN, STK17A, DHX16, FAM53C, OSTF1, SSBP3, SLPI, HSD17B12, PAQR5, PIP4P2, SCN3B, FXR2, PUS3, PPP1R12C, SPAG4,
PKD1, TBCB, SLX1B, HAGH, TUBGCP6, ABCA7, MEF2D, SLC67A2, TIMM17A, PODXL, DGKQ, KANK3, PDZD2, AFTPH, GLRX5, NAB2, TMEM120A, PTTG1IP, EIF3K, PPFIA3, DPF1, PDK2, POMP, NPIPB5, FBXO48,
ITM2C, EPN1, FAM187A, PITPNM1, ZSWIM1, PARP16, AHRR, SRCAP, ORAI1, SH2B2, PPP4R4, BRINP1, CLIP2, PNKD, CDR2L, SH3GL2, BRD2, PXMP4, HSD17B10, RMND5A, IFFO2, IPMK, CTSV, C2CD2L, NAT16,
ACHE, LSMEM1, RASD2, COL6A1, GPAT3, CHST11, CALCOCO2, ABHD17A, EEF1AKMT4, TBC1D16, CHTF18, CLIP3, GPRIN1, STK38L, MALSU1, SH3PXD2B, KIAA2013, UFD1, GPS1, EPHA2, ITGA7, NAGK, TOR1AIP2, VAT1L, SACK1G,
RABAC1, CLUH, UBN1, ADCY9, CAMKMT, PINK1, L2HGDH, B4GALT5, RAB11A, NAPSA, BAD, EGR4, FBXL18, GNAZ, POLR2E, AK1, PTPRH, EMC9, IFI6, ANKHD1-EIF4EBP3, KDM1A, LIN37, GPANK1, ROMO1, GADD45A,
DOK5, BICDL1, SAMD4B, NOP58, TNFRSF10B, SLC48A1, CYBC1, RPS26, PTGS1, RHEBL1, MICU1, KLF6, VPS37B, CDK11A, ENKD1, ZDHHC11B, KHDC1L, AGFG2, ABLIM3, RNF114, CTSA, ORMDL3, RSPH1, LGALS7B, NR4A3,
HOOK3, UBR4, NKIRAS2, SPTAN1, SNTA1, IFT27, BMERB1, AKR1C3, RPL36AL, SAR1A, ABCA3, ZDHHC18, RASSF3, CNNM2, PLTP, TULP3, HSP90AA1, THSD1, ARSA, UBA1, LRRC8E, SPRY2, KCNH3, PSMA5, VPS37C,
TBC1D7, EHD3, GMNN, AZIN2, GPRC5B, SDF2L1, SLC27A4, BAIAP3, HTRA2, KCTD5, FXYD2, GDPGP1, TMOD1, NAXE, SMOC1

Decreased expression (1236):
SERPINH1, TRIP6, AP1M2, CLPTM1L, PCLO, TYMS, TMSB4X, KRT75, CMTM3, HDGF, GNAS, PDLIM1, PMF1-BGLAP, CRYAB, EDN2, KRT81, TUBB, SUMO2, FHL2, DTYMK, IRAK1, CDK4, NNMT, PSMB5, CENPM,
LSM7, PCBD1, S100A2, COMT, SMARCB1, PHF19, HAPLN1, TAGLN, HSPB1, MFAP2, ADI1, FSTL1, FUCA2, TFDP1, MDK, TGFB1I1, BIRC5, C12orf57, RAB34, ANXA8L1, LOXL1, GSDMD, ANP32B, ARPC1B, SIRPA,
SCARA3, SPARC, STMN1, HRNR, TPM1, PTMA, TXNRD2, PARVA, RAN, C1orf198, MTHFD2, TPGS2, HINT1, CHD3, CKAP4, PCLAF, KPNB1, LOXL4, MAGED2, RPS27L, HNRNPD, CTSC, CHRAC1, VOPP1, USP5,
UBE2C, COMMD7, ACKR3, NEK6, SNX5, SYNPO, CSE1L, COL16A1, PGM1, GNB1, SHISA5, MAP3K20, TUBB6, ZNF580, PLEKHJ1, C1orf53, NPM1, RHNO1, CCDC80, NME4, CAMK1, GPC1, CCDC9B, SRI, PFN1,
ARID1A, CAV1, JTB, PRR5L, PLP2, SDC1, HIGD2A, HNRNPC, MTHFD1L, EIF4G2, MRPS7, COMMD4, HMGB2, PPP1R14B, UFC1, BID, NDST1, NDUFS3, ANXA10, AXL, NUPR1, DNAJC9, GPX1, UBTF, QPRT,
KLK6, ALDH3B1, RHOBTB3, DDX54, SLC12A7, NQO1, TP53I3, SELENOH, BCAT1, SMIM10L1, HOMER3, RASL10B, BABAM1, MEPCE, AMIGO2, STOML2, KEAP1, CENPF, MCM6, FRMD6, RANBP1, TRIM16, EMP3, ATN1, FIS1,
EEF1A2, SYTL1, NCF2, RAB32, MBOAT7, HNRNPAB, HNRNPUL1, SSRP1, SNX17, CDK2AP1, DNPH1, XRCC6, CKS1B, MRPL9, UNC13D, DHRS4L2, NAP1L1, DPYSL3, PARP2, NSD2, TNNT1, MARCKSL1, SMG9, SHMT2, MCM3,
KTN1, EDIL3, PSPH, CSDE1, MAB21L4, ITPA, MTCH1, TRPM2, KCNMA1, AURKA, HDAC7, RBP1, LRRN1, CCDC102A, HSPBP1, KRT80, DAAM2, RPLP0, MAGED1, TLE5, SUN3, TGFBI, THY1, DDB2, RBM3,
MARVELD1, SMYD2, PON2, UBE2E3, RXYLT1, CTSZ, YBX3, DHRS4, HAX1, RNF103-CHMP3, CCND1, EI24, TNNT2, SDR39U1, NDUFB2, TSPO, UQCC2, MOV10, CHCHD5, NTAN1, TAX1BP3, ZNF428, YAP1, SRMS, MRPS16,
MAGED4B, PHF5A, STRA6, AK5, CRTAP, NUCKS1, TGFB2, ORMDL1, CCNB2, COL4A2, HPS4, C5orf46, HDGFL3, TUBA1B, PHGDH, MYL2, RNASEH1, BEX3, SUGCT, CALB2, CD151, HDDC2, CNPY3, DDTL, FOXS1,
MCM7, SPAG7, ENO1, LYPD1, GPX8, SPATS2L, RBM10, TXNDC5, NT5C, ARHGEF40, C1orf122, GTF3C6, RCN1, MAGEA3, CAPN2, GPC4, TOP2A, SRSF3, RPS23, WNT11, VPS35L, XRCC5, ZWINT, MRAS, URGCP-MRPS24,
ACTN1, DTX3, UBAP2L, NCS1, PDLIM2, IDH3B, MELK, EPB41L3, ILF3, POLA2, PCBP1, ANAPC16, CC2D2A, SPRYD4, CZIB, SNRPC, FLII, MTA3, STAU2, ERBB2, KCNJ3, KCNN4, RBX1, PACSIN3, CNDP2,
ASXL1, CAPNS1, SLC35D2, DERA, SYDE1, SET, CXCL14, SDC2, EEF1A1, PAPSS2, NELFCD, DAZAP1, LSM5, MOB1A, JPT2, SZRD1, ITGB5, TMEM45A, FAM219B, UBE2J1, ADNP, HNRNPK, ITGAE, EVA1A, MCCC2,
DNMT1, SLC6A9, LTBP3, PLK2, PKIB, APEX1, NUDT15, MYBL2, WSB2, SPG21, DOCK2, MSANTD3, TUBA1C, RBPMS2, PTRHD1, SF3B3, CTPS1, RAB15, CENPX, RFLNB, TNNI3, TAPBP, SSH3, ID3, HMGB1,
MISP, TEAD2, CENPN, DBN1, TLCD3A, DHRS11, REPIN1, ANO2, PHLDA3, TSEN15, MANBAL, FOXD1, MCM5, FAM111A, TCP11L1, WNT5B, DLG5, LYRM4, ST6GALNAC5, GPC6, GINS2, RAB27A, ERG28, COL1A1, VPS72,
HSPD1, FST, SRSF2, PIGW, PHPT1, HMX2, PSMC3, FIBCD1, PRDM11, BAX, BOD1, RCC1L, RAB43, KCTD15, TOE1, EIF6, NME1-NME2, LTBR, SUV39H1, CCNG1, INTS9, BABAM2, TNFRSF1A, UNKL, PLPP4,
DCTD, PYCR1, PSMD8, MED28, KIF4A, RNF7, TNRC18, LCTL, BAG2, C1orf216, CNN3, SRPX, RPN1, TP53, TMEM98, LDHB, CALM2, NFKB1, MMP2, VSTM1, WDR77, SCX, S100A10, LRRC37B, DUT,
ST20-MTHFS, LTAP1, YDJC, SLC25A26, FKBP9, ZNF219, PSMA1, WDR18, LARP6, TRIM5, FOXM1, SNAPC5, NBDY, BMP4, NPPB, CPNE2, CHST14, SRP14, SLC43A3, FJX1, MMP14, SPAG5, CENPA, GINS3, WNT6,
SUPT16H, TIMM13, SEPHS1, GABARAP, C22orf39, NDUFS2, CISD2, NUP62, CCT3, FANCD2, GPR176, SRSF7, PXDN, ATP5PB, FEN1, MKI67, CDKN2C, CSTB, MAEA, MMP24, NACA, MICALL1, TMED1, NINJ1, FZD2,
ZXDB, TMPO, IGFBP7, TTF2, VIM, RCC1, RPS12, TRIR, SRSF9, PHETA2, CIAO2A, MRPL37, BUB1B, POTEF, HRCT1, CUL4A, UGDH, STK25, CDCA8, DYNLL1, PSMB6, SORBS3, MYCBP2, RABL6, ANP32A,
HNRNPU, PATZ1, DMAC1, PFN2, RBM8A, TRIP13, ALDH18A1, PEA15, PRAME, CCT5, CDCA4, CDK14, OSBPL10, UBAC1, NADK, MAP4K4, CBX5, RBMS3, PEMT, PDIA6, HIRIP3, CIRBP, MOB3B, RUNX2, DDX17,
PPIH, OLFML3, TAF9, MAPK1IP1L, THBS1, SHCBP1, XPO1, VAMP8, BRK1, SDHAF2, MTHFD1, TIMCC, UNG, CHCHD1, TLN1, ESPL1, BMP1, CUTA, C19orf33, CBX3, PRC1, PLAC8, KCNH8, TNS3, MRPS18B,
SCRN1, SGCB, HSPA8, DKC1, ECHDC1, HDLBP, TARDBP, TUB, ALDH9A1, DYSF, CCNL1, TACR1, GLI3, MCMBP, TBC1D9B, RCCD1, PNMA6A, CANX, UNC119B, RBM14-RBM4, WDR13, ATXN10, CDK6, PPP2R1A, NCSTN,
POLR1B, FAM20C, MFAP5, STARD8, MPDU1, POLE4, CALD1, JDP2, EIF2AK2, PSMB8, CTDNEP1, SERTAD4, HNRNPA2B1, LAMA5, TMPRSS4, NDUFAF8, TMEM97, SEPTIN8, NASP, PLPP5, PPIL1, EPC1, CCNB1, POLR1A, TOR1A,
TPM2, C8orf82, CYB561A3, RPL22L1, NPRL3, GSTZ1, IGF1R, AEBP1, USP13, ADD1, STMP1, HSP90AB1, IQSEC2, B4GALT2, RPL21, GPATCH4, MAF1, CDCA3, SDK1, ATP5MF, SPACA6, AK4, PRKRA, PRKAR1B, EID1,
CMPK1, MAP3K7CL, LINC02762, PFKL, RNPS1, DPEP3, TACC3, NCAPH2, ORAI2, HYLS1, TMED10, AAR2, TUSC1, HP1BP3, IGFBP5, DDX60L, FLRT2, RAD23A, ORC6, WDR6, TMEM268, SPTB, RBMX, MED24, NREP,
CLNS1A, NUDT8, UBE2Z, MRGBP, RIOX2, GXYLT2, DNPEP, PTPRA, HOXB3, ELOVL6, TCF25, TRIOBP, NDUFA10, ARSI, MDFI, DNLZ, CUEDC1, ZNF33B, ZCCHC3, MZT2A, TRO, XBP1, CDC42, CAPZA1, BOK,
ANXA3, MID1IP1, NDUFS6, DARS2, LOX, PAICS, GNG5, SKA2, ZNF689, TRA2A, PCBP4, AP2B1, SMPDL3B, TMED3, TMEM126B, PTBP1, PKP4, CMSS1, MSI2, PGRMC2, CDC16, LIMK2, MYL6, APOBEC3C, LAPTM4B,
NCKAP1, EPS8L2, COL8A1, SIVA1, SALL2, PTPN18, FAM171A1, CRMP1, DDX6, MORF4L1, RAB1B, CYTL1, OGFRL1, SMCO4, GALNT14, P4HA2, FXN, UBE2E1, SLC25A3, TRIO, IKBIP, PKP3, COA4, ABLIM1, EWSR1,
PHLDB1, PIANP, CTDSPL, LIF, POLE3, PRDX3, ZKSCAN2, GTSE1, HCFC1, GLS2, ALPK2, LRRC41, WTAP, KAT8, EDN1, DNAJA1, EDARADD, IAH1, GTF2IRD1, MGST1, SF3A1, GAS6, SPIN3, PPM1M, MCRS1,
CHD1L, PDCD5, YWHAQ, IL7R, RAD51, ABCC3, GNB5, PEF1, LANCL2, PXMP2, HTATIP2, SEL1L3, HMMR, NONO, CCNI, DNAJC5, CUEDC2, TBCD, MED12, CLIP1, CCT6A, MMP23B, HMGA2, FXYD6-FXYD2, KCNK6,
HENMT1, MAGEA4, SHOC1, IFNGR2, BORCS7, ZNF467, RPS27A, LRIG3, PCIF1, FGF11, JADE1, KDM2B, ATP5F1E, UTP20, SMG5, RNASE3, PER3, SH3GLB1, MRPL14, ZNF655, GID8, NDUFAF6, PTPMT1, RARRES2, GLI2,
ACTR3, SMYD5, MED16, MAD2L1, U2AF2, ADAR, TBC1D5, CERS2, AKT2, SMARCAD1, RPS4X, LIMCH1, CAMK2D, PNN, ARMC6, SFMBT1, GPNMB, PTPN14, CYBRD1, FAAP20, YWHAE, TOMM22, ATRX, BACE2, HCFC1R1,
KNSTRN, MRPL46, PCSK7, DIS3L, HMGN2, AFG3L2, OSBPL5, MTLN, IL10RB, WLS, ASPSCR1, IPO4, POC1A, SSU72, TCHP, TZMP1, ARF5, MRPL20, COX8A, USP21, UXT, KIF23, SPATS2, ARHGEF10L, MZT2B,
DHX15, PPP1R13L, PCCB, GTF2IRD2B, DNAJA4, VPS52, ELAVL1, IVNS1ABP, ZNF32, TGFBR3L, ARGLU1, LSM6, SFXN2, TMA7, ATRAID, DNAJC11, AJUBA, HOXB7, RTF2, SERPINB6, MRFAP1, HNRNPA3, RNASE12, PKN2, BNC2,
DMKN, ATP5MC1, MRPL15, DUS3L, PIGT, MESD, ADGRA3, IFRD2, MAP1B, TMEM94, SMIM44, TMED4, RARG, NNT, PTPN9, NUP42, CRABP2, RUSC1, FBN2, PKN3, PRICKLE2, TSPAN31, GP6, HNRNPR, ING4,
PSAT1, BANF1, DLGAP5, SCHIP1, ASPM, PFDN1, FTSJ3, ZNF827, SEPTIN2, KAT5, DMAC2, TPM4, KRT10, FGF1, URI1, FKBP3, ERAL1, APOL1, ECPAS, SLTM, NDUFAB1, COPRS, SNRNP40, DEPDC1, RPN2,
FASN, KRT33B, PMEPA1, FN1, PPP4R1, ENO3, PCBP2, TRMU, MICOS10, HINT3, TSR2, PSMD14, TRAM1, ANAPC15, COX7A2, GLMP, IPO9, KIF2C, TNIP2, PDXK, SNRPG, CFAP58, SART3, NOB1, AOX1,
RCOR3, USP1, HSPE1, VRK2, FOXF2, ARMCX2, ITGAV, TRAF5, NOL9, BMP5, EFEMP2, SCO2, GBE1, ZMYND8, PDAP1, DEK, LSM14B, RAB8A, ARPP19, UBE2L3, PRPF8, UBE2D3, CASP6, PSORS1C1, ERH,
SUCLG2, INPPL1, NCK2, EXOSC6, MGAT5B, MMAB, HOXC6, LMNB2, PARVB, ARHGEF17, AURKB, PDGFA, NSMAF, MUC1, RNF217, USP22, CASP4, PDCD2, NFYC, YY1, TIMELESS, SRSF5, MRPL33, PLK1, SPNS1,
TMSB15C, SFPQ, CDK5RAP2, EIF2B5, PDPN, TP73, ANAPC7, TCF12, NDUFA9, DAXX, HNRNPH3, MGAT4B, AVEN, PLSCR3, UCK1, ZNF618, RNASEH2B, UHRF1, GNG12, PDCD7, PFKM, RIN3, MPHOSPH9, CENPK, PUM2,
IFITM3, MTMR2, PSMG2, DDX56, SUSD1, ACOT9, OIP5, IRF2BP2, TOMM34, PLS3, UCK2, ZMYM3, ABHD4, MAPKAP1, MTG1, MRPL12, ANXA6, TENM3, TMEM223, CCT7, KIRREL3, RIN2, FTSJ1, OPA3, RBM39,
CLCC1, DHX35, RAD51D, CMTM7, SNX12, OCIAD2, BRPF3, WWC1, ZPR1, RAVER2, PNPO, KHDRBS1, SERPING1, HR, ZC3H11A, ARLN, TMED9, NUDT2, ISY1-RAB43, PLCB2, SOCS6, MRTO4, SMARCD1, MSL1, MAGEC1,
SSR2, ENSA, GTF3A, ANXA2, SAFB, VPS51, FIGN, RBBP7, LEPROT, CDCA5, ATPAF1, ERVK3-1, TCF7L1, ERP29, EXOSC8, CCDC50, TUBGCP3, TLK1, HACD2, ATG10, ACTR2, AP3M2, SMARCA5, LAMTOR4, SP100,
CTNNA1, FECH, PARD6G, ANO6, TGFBR1, MMS22L, CFH, P3H3, AIFM2, VGLL4, TSKU, INTS14, ARL16, P3H4, MAPK12, CCNE1, LAMTOR3, HNRNPF, TNS1, PLAGL1, WDFY3, U2SURP, PGAM5, CENPH, SNAPC3,
TENM2, PDE1C, DENR, ZNF202, PEBP1, MRPL48, ACTL6A, C1QTNF6, TEF, TOR1AIP1, MSL3, CTSL, RCC2, AP1G2, DNAJC8, CARD16, KLHL5, GINS1, TPX2, DTD1, OXCT1, NTM, CDC42EP1, NDUFAF7, NPC2,
URM1, EIF2AK4, PPP4C, NUDT3, MAP3K6, MEA1, NIPSNAP2, QSER1, SCMH1, TCOF1, PPIE, HOXA11, FUT1, SFXN5, KIF20A, ZC3H7A, APOBEC3B, NFIB, WDR5, HMGB3, MLLT6, WWP2, SLC2A4RG, ITGBL1, SYNJ2BP-COX16,
UBE2Q2, ATL2, SCLT1, LRP12, FAXC, FBXW4, LRMDA, FUNDC1, CDCA7, MZT1, ITGA3, COPS9, LMAN2, ZBED1, TRIM56, STEAP3, LAYN, NT5DC2, ADGRE5, R3HDM1, HJURP, PBK, TRMT2A, ACOD1, JMJD7-PLA2G4B,
SACK1D, MEMO1, CHST3, CHURC1-FNTB, CCDC14, COMMD1, RAB13, TMEM106B, FAM110D, SYT17, MLH1, MED6, F12, HNRNPDL, APOLD1, IMMT, TARBP2, CENPU, MRPL49, PUF60, TRIAP1, FAM13B, COPZ2, UQCR10, STXBP2,
TIMM8B, ANKRD44, PDIA4, TUBA3C, ARFGAP2, KAT14, LMNB1, REEP3, RPS20, EBPL, ARHGAP23
